GSE44035 Male-vs-Female NoDiabet Hs Islets
Homo sapiens, Enrichr library Diabetes Perturbations GEO 2022

Study: GSE44035
Set type: genes differentially expressed in disease samples or models against controls
Resource: https://appyters.maayanlab.cloud/#/Gene_Expression_T2D_Signatures

Up-regulated or higher (219):
PRR13, TACSTD2, SFN, DAB2, PRRG4, PNLIPRP1, DDX3Y, S100A8, TAGLN, PRRX1, EIF4H, IL33, KIT, IFIT3, GPC3, SPRR1A, NLGN4Y, NRG4, RND3, ITGA6, DSC3, PALMD, KRT5, CERS3, RSAD2,
AZGP1, MYOF, TM4SF1, ARAP2, CEL, S100A2, PRSS8, CTRB2, SERPING1, SKP1, IFIT1, RBMS2, SNRPA1, PRDM1, GABRP, CLDN1, LY6E, CELA2A, MEF2C, TMPRSS4, SLFN5, CXCL8, INHBA, IL1RN, FRMD6,
APOD, GP2, IL33R, ADAMTS9, MGP, C7, ADGRG6, DNAH5, RPS4Y2, RAPGEF5, CLPS, CPA1, DHRS9, SEMA3C, KRT17, DDX60, SERPINB2, TCF4, AHNAK, CFI, KRT13, PTX3, CCDC191, S100A16, ZFY,
CEACAM1, BMX, SGK1, NFIB, PLS3, CEP170, TMPRSS11E, PNLIP, KCNJ13, CELA2B, SOD2, OAS1, SFRP4, VCAN, ALDH1A3, MSN, SERPINB5, UTY, APOL1, RPS4Y1, CELA3A, RASSF3, VIP, CATSPERB, FBLN5,
ZNF750, ZNF487, SCGB3A1, HMOX1, C4BPA, EIF1AY, FOS, SPRR2A, RAB27B, CALCRL, LYPD3, USP9Y, NEK6, SERPINB4, NFKBIZ, MX2, SPRR1B, PIGR, KRT6C, KRT6B, MX1, GBP2, SERPINF1, LRRC37A2, TRIM29,
CENPH, UNC5CL, CLEC2B, CPA2, IFI16, TOMM20, PTGS2, CP, RPS9, LPCAT2, FAM3B, KRT6A, BIRC3, LUM, ZFP36L1, GPR87, C1R, CCL2, NRP2, ANXA8L1, VARS2, CELA3B, MMP3, ITGA2, KLK1,
GRHL2, CXCL17, GPRC5A, CTRC, CSTA, C3, SLPI, AGAP5, IFI44L, CEACAM5, EGR1, ADM, CDH18, KRT15, PIP, PAMR1, NTS, GNAQ, VANGL1, ERV3-1, DMBT1, ANXA1, MEDAG, CFHR1, CPB1,
ADGRF1, SP110, TCN1, PLA2G1B, DSG3, SLC28A3, KYNU, PLAT, SPCS2, EMP1, CREB5, IFI44, NFKBIA, SLC6A14, STC1, HAVCR1, C6, SAT1, FOSB, S100A14, JUN, IFIT2, SERPINB3, NDRG2, GOLGA6C,
DDAH2, CXCL2, FGL1, SCGB1A1, MUC15, ADAMTS1, C1S, A2M, ANKRD22, TNFAIP3, LCN2, SLITRK6, TAP2, KDM5D, DDR1, GPC4, DENND2C, IL13RA2, SCEL

Down-regulated or lower (218):
C1QL1, CNIH3, ASCL1, GPR119, ARSD, A1CF, BTNL8, RAB3C, ADCY1, NLRP2, TM4SF4, CDC14C, ARRDC4, KCNA5, TMEM60, SLC38A4, CD99L2, WFS1, SMOC1, CRYBA2, SLC29A4, P4HA2, CHRNA5, UQCC2, PLPPR5,
SEMA5A, CLRN3, APH1B, THNSL2, FAP, NAP1L3, IL10RA, NPTX2, MRPL36, FGF19, ATG4B, FAM9C, EFR3A, ALDH1A1, STMN2, CRIPT, HDHD2, MEP1B, TMEM198, DPP6, UGT2B10, GPER1, SERPINA10, ADGRG2, LRRC37A2,
HEPH, AKR1B10, CHST4, GPX2, SLIT1, SLC16A12, ADAM22, LHPP, NR0B1, USP29, MAOB, SPANXA2, PROZ, ALDH6A1, CRP, TMEM230, CLEC18B, SIRPB2, KCNMB3, HLA-DQA1, CYP4Z1, PHKB, ABCC8, RFX6, MRAP2,
MAP3K15, APOA4, KCTD12, TSPAN33, PRLHR, ANKS4B, FDXR, IRF8, FCN3, SLC27A2, TMEM106C, ZNF208, MLIP, FSTL5, ADH1C, POTEB3, GREB1, ABLIM2, PNPLA4, HMX3, VPS41, FSTL4, PDE3B, MYOM1, FAM149B1,
PCP4, CD27, CES1, MMRN1, ABCB6, HEPACAM2, KCNJ8, PLCE1, GPR35, GLS, TMA7, CPA3, HSD17B2, CYP2C8, DPP4, C1QB, QDPR, LY6G5C, ANXA13, VIL1, IGFBPL1, WNT4, KCNH6, GBP3, REEP4,
COQ2, DND1, MBOAT4, EPHX2, SCGN, ABCD3, SPINK4, KCNJ3, GLIPR1L2, GOLGA8R, SYT13, NOL4, METTL2B, CCKBR, PAK3, KLHL41, CD36, CGB2, TSPAN31, XRRA1, ABCG2, TMEM45B, OR10T2, TPRX1, WDR18,
TSPAN8, TMT1B, MYO15B, CFC1B, TFF2, PON1, CRACR2A, DHPS, EYA1, JAKMIP1, NUDT14, PCBD1, FRRS1L, KCNK16, EDA2R, FRMPD1, KRTAP4-7, HLA-DQB2, CCDC159, SLC27A6, NEIL3, SH3GL2, GSTA2, PCSK2, GAS2,
LOXL4, TSPAN12, OLIG3, RGL2, GOT1L1, CST1, MPV17, BRS3, SYTL5, GPR148, PTPRT, SLC25A20, HLA-C, SERPINI1, SPOCK3, OXGR1, PGA4, APOA1, FOXRED2, APCS, F13A1, SLC6A19, ADAMTSL2, FEV, TSPAN2,
GPR150, MAFA, F10, CACNG4, PLPPR1, HLA-DRB1, MTMR7, ENTPD3, LIN7B, AKR1C4, CDH2, C2, PYROXD2, GALNT13, OR1J2, HLA-DRA, DLK1, IL17RC
